GSE220520 6 V 9 ETHANOL MOUSE
Mus musculus, Enrichr library RummaGEO DrugPerturbations 2025

Study: GSE220520
Set type: genes differentially expressed after treatment with a drug or compound
Resource: https://rummageo.com/

Up-regulated or higher (1198):
Abca13, Abcc1, Abcc5, Abcd4, Abce1, Ablim3, Ackr1, Acod1, Acox2, Acp3, Acsl4, Actb, Adam8, Adam9, Adamts15, Adamts18, Adamts4, Adamts9, Adap1, Adh7, Adora2a, Adora3, Adprh, Adrb2, Afdn,
Ahi1, Aifm2, Ak1, Akirin1, Aldh3a1, Alkbh1, Alkbh4, Alkbh6, Alox5, Alpk1, Ambp, Amigo3, Amn, Amz2, Anapc10, Anapc16, Ankrd2, Ankrd53, Ankrd66, Ano10, Aoah, Ap3s1, Apcdd1, Apcs, Apln,
APOBEC3H, Apold1, Appl1, Arf1, Arf4, Arfgap3, Arfip1, Arfip2, Arhgap1, Arhgap27, Arhgdia, Arhgef10l, Arhgef2, Arhgef26, Arid3a, Arl11, Arl15, Arl2, Arpc1b, Arpc3, Arpc5, Arsg, Asb5, Asns, Asprv1,
Atg13, Atg16l2, Atl2, Atp2a2, Atp6ap2, Atp6v0c, Atp6v0e, Atp6v1g1, Atxn7l3, Atxn7l3b, B3galt1, B3galt6, B4galt1, B9d2, Barx2, Batf, Baz1a, Bbip1, Bbs12, Bbs9, Bcap29, Bcl10, Bcl2l15, Bcl7b, Bco1,
Bet1l, Bhlha15, Bicd1, Birc2, Blcap, Bltp1, Blzf1, Bmi1, Bmper, Bora, Bpgm, Brix1, Bst1, Bud31, Bysl, Ca13, Ca4, Cadm4, Calb2, Calr, Calu, Camk2d, Camk2n2, Camkk1, Caml,
Camta2, Capg, Capza1, Capza2, Capzb, Cpb2, Card19, Caskin2, Ccar1, Ccdc120, Ccdc125, Ccdc126, Ccdc134, Ccdc137, Ccdc149, Ccdc184, Ccdc59, Ccdc71, Ccdc78, Ccdc88a, Ccdc88b, Ccl19, Ccl5, Ccnl2, Ccr1, Cd244a,
Cd24a, Cd28, Cd300lf, Cd302, Cd33, Cd34, Cd38, Cd52, Cd63, Cd9, Cd93, Cdc42se1, Cdipt, Cdk20, Cdk2ap1, Cdk9, Cdkl3, Cdkn1a, Cebpd, Cenpt, Cep162, Cep76, Cep85, Cep97, Cerkl,
Cers5, Cfap157, Cfap300, Cfap418, Cfap69, Cfb, Cfl1, Cgref1, Ch25h, Chd9, Chi3l1, Chrdl2, Chst13, Ciao2a, Cidec, Ckap4, Cldn14, Clec4d, Clec4e, Clic1, Clip3, Clptm1l, Cltc, Cnot9, Cntnap1,
CNTNAP5, Cog8, Col4a1, Col4a2, Commd5, Copg1, Cox18, Cp, Cpne8, Cpsf2, Creb3l1, Creb3l2, Creb3l3, Creld2, Crispld2, Crlf2, Crnkl1, Cry1, Crybb3, Csf3, Csgalnact2, Cstb, Ctbs, Ctdnep1, Ctps1,
Ctsl, Cxcl14, Cxcl9, Cyb561, Cyrib, Cyyr1, Dbn1, Dclk1, Dcn, Dctd, Ddi2, Ddit3, Ddx28, Ddx39a, Def6, Dennd10, Dennd5a, Derl1, Desi2, Dhps, Hrh2, Dimt1, Dlgap2, Dmxl2, Dnah12,
Dnah17, Dnah3, Dnai7, Dnajb11, Dnajb5, Dnajc10, Dnajc12, Dnajc18, Dnhd1, Dock10, Dok3, Donson, Dot1l, Dpep2, Dpep3, Dph3, Dpm2, Dpp9, Dppa2, Dpy19l1, Dram1, Dstn, Dtwd1, Dtx2, Dtx3,
Duoxa2, Dusp18, Dusp2, Dxo, E2f8, Ebi3, Ecscr, Edem3, Ednra, Eef1e1, Efna3, Egfr, Lbp, Eid2, Eif2s1, Eif2s2, Eif4a1, Eif4e, Eif4g3, Elf3, Elmo1, Elmo2, Elmod3, Elob, Eloc,
Elp5, Eme2, Emp1, Emsy, Enkd1, Enpp4, Entpd7, Entr1, Epm2aip1, Epn2, Eps15, Epo, Ereg, Ergic2, Erh, Erlec1, Erp27, Esam, Etfbkmt, Eva1c, Exosc1, Exosc4, Ezr, Faap20, Faap24,
Fabp12, Fabp4, Fam135a, Fam174a, Fam187b, Fam222a, Fam76b, Farsa, Fbn1, Fbxo2, Fbxo31, Fbxo4, Fbxo44, Fcamr, Fcer1a, Fcer1g, Ffar1, Ffar4, Fga, Fgb, Fgf21, Fgg, Fgl1, Fgr, Fhad1,
Fhl3, Ficd, Fkbp10, Fkbp1a, Fkbp5, Flot1, Flvcr1, Fmnl1, Fn1, Fnbp1l, Fndc3b, Fndc8, Folh1, Fosl2, Foxa3, Foxl1, Foxred1, Fpr2, Frrs1l, Fry, Frzb, Fstl1, Fstl3, Ftsj3, Fubp1,
Fundc1, Fxyd5, Fyb2, Gabre, Gadd45g, Gadl1, Galns, Galnt17, Gan, Garin1a, Gas2l1, Gata6, Gba1, Gca, Gde1, Gemin6, Get4, Gfpt1, Gfpt2, Gfra1, Gin1, Ginm1, Gipc1, Gja1, Gjc3,
Glipr2, Gls, Cycs, Gmppa, Gnb1, Gnl3l, Golt1b, Gosr2, Gpatch2l, Gpha2, Gpr107, Gpr31, Gpr35, Gpr62, Gprc5b, Gpx3, Gpx7, Grb10, Grhpr, Gria3, Grid2, Grina, Grk2, Grk3, Grm2,
Grn, Gsdmd, Gsdme, Gtf2a2, Gtf3c6, Gucy2c, Gzma, Gzmb, H13, H2ax, Hacd3, Hamp, Hars1, Havcr2, Hcfc2, Hcrtr1, Hdac1, Heatr1, Heg1, Helb, Helq, Hesx1, Hexim1, Hgh1, Hif3a,
Hilpda, Hmces, Hmox1, Hnrnpa1, Cpd, Homez, Hp, Hprt1, Hpx, Hrct1, Hrh1, Hsp90aa1, Hspa13, Hspa5, Hspb8, Hypk, Icam1, Id1, Id2, IFI27L2, Ifitm5, Ifnar1, Ifrd1, Ift22, Igsf5,
Ikbke, Il10, Il17d, Il17ra, Il18bp, Il1r1, Il1r2, Il1rapl2, Il1rl2, Il1rn, Il23a, Il36g, Il4ra, Il6, Ilf2, Inhbb, Insc, Insig2, Insl3, Ints5, Ints7, Iqck, Irak3, Irf7, Itga4,
Itga5, Itga7, Itgam, Itgb3, Itih3, Itih4, Itm2c, Jak3, Jaml, Junb, Kcne4, Kcnh7, Kcnj8, Kcnt2, Kctd15, Kctd17, Kctd5, Kdelr2, Kdm4a, Klf9, Klhdc10, Kras, Krt222, Kti12, L3mbtl3,
Lama5, Lbhd1, Lcn2, Ldha, Lekr1, Leng9, Leprotl1, Lgmn, Lhfpl5, Lin52, Lin7b, Litaf, Lox, Lpar1, Lpgat1, Lpxn, Lrfn3, Lrg1, Lrrc25, Lrrc42, Lrrc4b, Lrrc63, Lrrc7, Lrrc70, Lrrtm3,
Ltap1, Ltb4r1, Ltbr, Ltf, Ltk, Ltv1, Lurap1l, Ly6d, Ly6e, Lysmd3, Lyve1, Mab21l2, Macroh2a2, Mad1l1, Mad2l2, Mamld1, Mamstr, Man2a1, Manf, Map1lc3b, Map3k1, Map3k6, Map4k4, Map7d1, Mapk13,
Mapk7, Mapk8ip3, Mapre1, Marchf9, Marcks, Marveld3, Mbd6, Mcemp1, Mcrip1, Mcts2, Mcub, Mdfi, Mdm2, Med19, Med24, Med31, Megf8, Mettl1, Mgarp, Mgat5, Miga1, Milr1, Miox, Mkrn3, Mks1,
Mlxip, Mlxipl, Mmp14, Mmp24, Mmp28, Mmp7, Mmp9, Mgat2, Morc4, Morf4l2, Pfn2, Mpg, Mphosph6, Mpzl1, Mrgbp, Mrpl17, Mrpl32, Mrpl54, Mrps18b, Ms4a4a, Msn, Msrb3, Mtdh, Mthfd2, Mtnr1b,
Muc1, Mvp, Myadm, Myd88, Mydgf, Myo16, Myo1g, Myom3, Nap1l1, Napb, Nceh1, Ncstn, Necap1, Necap2, Nedd4l, Nedd9, Nek6, Nemf, Nf1, Nfasc, Nfia, Nfil3, Nfkbie, Nfkbiz, Ngdn,
Nipa2, Nipsnap2, Nkiras1, Nkx3-1, Nlrp12, Nnmt, Nob1, Noc3l, Nol10, Nol11, Nol12, Myc, Nolc1, Nop58, Nos3, Nostrin, Nova1, Nox1, Npffr1, Npnt, Npy, Nrbf2, Nrbp2, Nrg4, Nrn1l,
Nsrp1, Nucks1, Nudcd1, Nudt18, Nup160, Nupr1, Nus1, Nutf2, Nxf1, Ocstamp, Olr1, Or10j5, Orai2, Orm1, Osbp, Osbpl10, Osm, Osmr, Ovca2, Oxtr, P3h1, Pabir1, Paip1, Pak1ip1, Pak2,
Pak4, Pakap, Pawr, Pbx3, Pcgf2, Pcgf6, Pdcl, Pde12, Pde1b, Pde6a, Pdia3, Pdk3, Pdlim7, Pdzrn3, Pelo, Pfdn4, Pfkfb2, Pfn1, Pglyrp1, Pgm1, Pgm3, Pgs1, Phf20l1, Phf23, Phf5a,
Phgdh, Phkg2, Pid1, Piga, Pik3c2a, Pim1, Pitpnm1, Piwil2, Pkm, Pkmyt1, Pla2g12a, Pla2g7, Plac8, Plaur, Plcb4, Pld1, Plekha1, Plekha3, Plekhg2, Plin4, Plin5, Plp2, Plpp5, Plppr1, Pno1,
Pnp, Poglut1, Polb, Pole4, Polr1d, Polr1e, Polr1f, Polr1g, Polr1h, Polr2d, Polr3d, Pon2, Pop7, Porcn, Pou6f1, Ppip5k2, Ppm1d, Ppp1r14b, Ppp1r18, Ppp1r3f, Ppp2r5b, Ppp2r5c, Pprc1, Prcp, Prelid3b,
Prg4, Prkx, Procr, Pros1, Prpf31, Prpf38a, Prpf4, Prpf40a, Prss16, Prune1, Psat1, Psmb5, Psmd8, Pstpip1, Ptges2, Ptk2, Ptpn1, Ptprn2, Ptx3, Pycr2, Pygo2, Pym1, Qng1, Qpctl, Qsox1,
Qsox2, Qtman, R3hcc1l, Rab11a, Rab18, Rab31, Rab34, Rab4b, Rab7, Rac2, Rad54b, Rad9a, Rai14, Ralgapa1, Ranbp1, Rap1gap2, Raph1, Rasd1, Rasip1, Rbm25, Rbm3, Rbx1, Rcan2, Rccd1, Rce1,
Pan2, Reep5, Rel, Relb, Relt, Rfwd3, Rfxank, Rhbdd2, Rhbdf2, Rhno1, Rhoc, Ric8a, Rilpl2, Rims2, Rint1, Ripk3, Ripply1, Rnf126, Rnf149, Rnf19a, Rnf25, Rnf26, Rnf38, Rom1, Rp9,
Rpap3, Rpl12, Rpl17, Rpl18, Rpl27a, Rpl3l, Rpl7l1, Rpp25l, Rpp38, Rps15a, Rps20, Rps27a, Rps5, Rps8, Rps9, Rpusd3, Rras, Rrs1, Rsph1, Rtn4rl2, Rtraf, Rwdd4a, Rybp, S100a11, S100a6,
S100a8, S100a9, Sack1a, Sack1c, Sack1g, Sarm1, Sbno2, Scamp5, Scara5, Sccpdh, Scn8a, Scoc, Scx, Scyl2, Sdsl, Sebox, Sec13, Sec22b, Sec23b, Sec23ip, Sec24d, Sec61a1, Sec61g, Secisbp2, Sele,
Selenos, Sell, Selp, Sema3a, Sema4c, Sema6b, Sema7a, Serinc1, Serinc3, Serp1, Serpina12, Serpine1, Serping1, Setd7, Sf3b5, Sfi1, Sftpc, Sfxn3, Sgcb, Spp1, Sgsm3, Sh3bgrl3, Sh3pxd2b, Skil, Slamf9,
Slc10a2, Slc11a1, Slc11a2, Slc12a4, Slc13a5, Slc16a1, Slc16a3, Dda1, Slc22a5, Slc23a3, Slc25a12, Slc25a33, Slc26a8, Slc2a1, Slc2a10, Slc2a6, Slc35b1, Slc35c1, Slc35e4, Slc35g2, Slc37a1, Slc39a10, Slc39a14, Slc39a7, Slc40a1,
Slc41a2, Slc41a3, Slc43a3, Slc45a3, Slc52a2, Slc66a3, Slc75a1, Smc5, Smim45, Smyd4, Snip1, Snrpd1, Snrpf, Snx1, Snx10, Snx20, Socs3, Sowahb, Spata24, Spata6, Spats2, Spcs1, Spcs2, Spmip2, Sppl2a,
Spred3, Spryd3, Spryd4, Spsb3, Spx, Sra1, Srf, Srgn, Srp19, Srp68, Srpk1, Srprb, Srsf3, Ssr1, Ssr2, Ssr3, Ssu72, Ssx2ip, St3gal5, St7, Steap1, Steap4, Sting1, Stpg1, Stt3b,
Stx18, Stx5a, Stx6, Sumo2, Supt20, Surf4, Susd6, Swsap1, Sybu, Synpo, Sys1, Syt12, Syt4, Syvn1, Szt2, Tab2, Tacc1, Tacc2, Taf1c, Taf9b, Tagln2, Tal1, Tank, Tbata, Tbc1d2,
Tbc1d24, Tbcb, Tbl1xr1, Tbl2, Tceal9, Tcf7l2, Tctn2, Tctn3, Tdo2, Tead3, Tenm1, Tenm2, Tepsin, Tes, Tfdp1, Tfg, Thap7, Thbd, Thbs4, Thoc1, Thpo, Tifa, Timm10b, Timp1, Tinagl1,
Tlnrd1, Tlr6, Tm4sf4, Tm9sf1, Tm9sf2, Tmbim4, Tmc7, Tmed10, Tmed2, Tmed4, Tmed5, Tmed7, Tmed9, Tmem108, Tmem119, Tmem125, Tmem128, Tmem138, Tmem165, Tmem167, Tmem181a, Tmem184c, Tmem209, Tmem214, Tmem248,
Tmem258, Tmem263, Tmem268, Tmem39a, Tmem41a, Tmem82, Tmem87b, Tmem9b, Tmprss2, Tnf, Tnfaip3, Tnfrsf12a, Tnfsf12, Tnfsf9, Tnip1, Tor3a, Tpcn2, Tpd52, Tpm4, Tpst1, Traf2, Traf3, Tram1, Trdmt1, Trem1,
Treml2, Trim25, Trim27, Trim39, Trmt61a, Trpv2, Tsen54, Tsg101, Tspo, Tspyl2, Tsr1, Tsr3, Tssc4, Ttpal, Tuba8, Tug1, Tusc3, Tut1, Twf1, Twist1, Txlna, Txndc11, Uba5, Ube2f, Ube2g2,
Ube2j1, Ube2m, Ube2v2, Ubfd1, Ubiad1, Ublcp1, Ufm1, Uggt2, Unc45a, Unc45b, Upp1, Uso1, Usp11, Usp35, Usp43, Utp23, Vamp5, Vars1, Vasp, Vcan, Vgf, Vhl, Vill, Vim, Vma12,
Vmp1, Vps26c, Vps37c, Vta1, Vtn, Vwa3a, Vxn, Wfs1, Wnk3, Wtap, Xbp1, Xrcc4, Xrra1, Xtbd1, Yipf5, Yju2b, Ypel4, Yrdc, Zbtb32, Zbtb5, Zbtb7c, Zc3h12a, Zc3h7a, Zcchc10, Zdhhc12,
Zdhhc13, Zdhhc24, Zfc3h1, Zfp422, Zfp513, Zfp639, Zfp697, Zfp740, Zfp821, Zfp865, Zmpste24, ZNF184, ZNF25, ZNF292, ZNF324, ZNF623, Znhit3, Znrd2, Znrf1, Zscan20, Zscan22, Zswim1

Down-regulated or lower (456):
Prps2, Gprc5c, FTL, Fggy, Igsf21, Cdc42ep4, Cgnl1, Tmem276, Nes, Tnfrsf19, Nrxn1, Ttr, Lrp4, Macrod1, Rab1b, Ugt3a1, Elovl6, Marchf8, Dipk2b, Cyb5r3, Igsf23, Pag1, Gask1a, Lrit1, Dpyd,
Sbk1, Cpq, Hspd1, Klc4, Ambra1, Tmprss6, Kcnj16, Me1, Aacs, Il18, Aplp2, Ptp4a2, Tmem14a, Spag9, Tpm2, Sod1, Maob, Abtb1, Ndufaf6, Wdfy3, Fastkd2, Sucnr1, Col14a1, Pfkm, Mapkapk3,
Fam219b, Uhmk1, Sh3bp5l, Ncbp2as2, Hp1bp3, Ciita, Wfdc1, Sord, Fech, Ctc1, Bicd2, Pygl, Ak2, Aspscr1, Pianp, Colec10, Sostdc1, Pcsk6, Dgcr2, Tnfrsf14, Mcf2, Afmid, Erlin2, Serpinf1, Plekha6,
Atp8a1, Gas2, Rnf152, Rab10, Tnfaip8l3, Ppp1r37, Ndufaf1, Pccb, Plscr2, Ngef, Bach2, Cdkn1c, Cd82, Fam149a, Gprin3, Prpf8, Dynll2, Slc67a1, Adamts13, Rida, Lrit2, Cyp4x1, Uqcc1, Myo10, Slc66a2,
Atp5f1a, Pacsin2, Fnip2, Abcg8, Rhpn2, Dbp, Ago1, Ppm1b, Mapk9, Lin7a, Klhl13, Nono, Tprkb, Cert1, Tent4b, Ikzf3, Mpc2, Sdha, Gpr12, Gpld1, Cenpb, Fbxo3, Depp1, Tmem26, Asb18,
Slc25a21, Fbxl20, Wrn, Hsd17b11, Ccdc148, Cnot1, Ncor1, Dcxr, Dele1, Lrrc17, Dgkd, Pla2r1, Lhpp, Ppp2r5d, Coasy, Notch2, Pdha1, Apoa2, Atic, Deptor, Cd99l2, Rdh16, Igfals, Map3k4, Ruvbl1,
Gdf6, Man2b1, Pip5k1c, Aldh1l1, Mfsd1, Zfp385b, Hipk2, Mroh7, Slc25a44, Gnpda1, Parp6, Retreg3, Dhfr, C8g, Rdx, Wdtc1, Sugct, Atg3, Tkt, Mrpl39, Mgst3, Cfap20, Insyn1, Mtx3, Chp2,
ADH1C, Lonp1, Gramd1c, Mrps35, Ca5a, Mamdc2, Adss1, Bckdhb, Cd5l, Actn1, Enpp5, Cadm3, Kctd2, Gstt1, Gng7, Wars2, Bag2, Ilf2, Flii, Kcnj5, Cyb5a, Sucla2, Cryz, Mmp19, Ncmap,
Eif4b, Gm2a, Als2, Rdm1, Pgrmc1, Msra, Or52h1, Bckdha, Mtr, Paxx, Npr2, Gclc, Bdh2, Ptpra, Pih1d1, Rcbtb1, Zcchc14, Olfml1, Csnk2a1, Dnajc28, Chrne, Ppp6r1, Cyc1, Gas1, Cds2,
Cyp4v3, Caprin2, Auh, Sema3d, Stat5b, Bank1, Tmbim6, Ca1, Suclg2, Hgfac, Etfa, Rgn, St13, Mlxipl, Arl6ip1, Abcg5, Tm4sf5, Gckr, Ltbp4, Snx30, Frem2, Tex264, Dsg2, Dock9, Xpc,
Pmf1, Clec4f, Pgm1, Slc25a37, Frmd4b, Sult1a1, Ccnd1, Mme, Cadm1, Vps8, Rbpms2, Dzank1, Adgra3, Fzd8, Limd2, Nr1d1, Ppfia4, Jph1, Klhl22, Trem2, Ivd, Sft2d2, Sgpp2, Smarcc2, Kif1b,
Map3k13, Cmtm8, Grid1, Sorbs1, Hsd17b6, Pm20d1, Mov10, Hibadh, Pdcd4, Ate1, Snx29, Alb, Upp2, Gbe1, Nrxn2, Sdhb, Uqcrc2, Kcnmb3, Fam151b, Pigr, Slc22a7, Cln3, Mccc1, Hspa12a, Dhrs7,
Adgrv1, Kcna2, Tbc1d9b, Gchfr, Mkln1, Grin3b, Scrn3, Shpk, Fhod3, D130043K22Rik, Klhl24, Tmem70, Umps, Otc, Fitm1, Dut, Cox7c, KIAA0930, Fdx1, Dlat, Prlr, Znrf3, Angptl6, Prxl2a, Vps9d1,
Idh3b, Cd300lg, Colec11, Ntm, Acad10, Atp5f1b, Abhd16a, Slc26a4, Proc, Afm, Reln, Map3k15, CCL21, Osbpl5, Lipc, Amz1, Fcer2a, Gch1, Dspp, Acly, Aqp8, Oat, Hao2, Esd, Pnpla3,
Itm2b, Pdpr, Abca2, Abcd3, Robo2, Rps27a, Arl4d, Gcdh, Lig1, Papss2, Dmac2, Wdr91, Stk11, Ormdl1, Aadac, Efemp1, Opa1, Slc39a4, Phlpp1, Palmd, Gabarapl1, Tgfbi, Spc24, Mertk, Igf2,
Aldh7a1, Cnst, Angptl7, Naaladl2, Hnmt, Cdadc1, Dnajc14, Smim10l2a, Osbpl8, Tmem63a, Mettl26, Nhsl3, Il15, Prodh2, Idh2, N4bp2l1, Apoc1, Ugp2, Pcyt1a, Cmtm4, Gamt, Mid1ip1, Rbm47, Nfix, Aldh9a1,
Acaca, Cryl1, Aldh2, Kcnab2, Ociad2, Kdsr, Abcd2, Pon1, Ccdc30, Slc16a2, Ccdc142, Acsf2, Ptprt, Ctsb, Cldn12, Psap, Cenpq, Cop1, Ptdss1, Papln, Rhou, Erich3, Aox1, Gsto1, Tom1l2,
Slc17a4, Apoe, Ube2r2, Cdh13, Ptprf, Svil, Tcea3, Slc27a5, Nqo2, Ccn1, Tcn2, Pdk1, Sardh, Uqcrc1, Ube2h, Ogn, Cs, Smg6, Crebl2, Ass1, Sned1, Kif16b, Pipox, Hrg, Dusp6,
Aldh5a1, Acaa1a, Cd19, Pard3b, Bphl, Txnl4b
